4-Methylpyrazole-155 mg/kg in Saline-Rat-Liver-3d
Rattus norvegicus, Enrichr library DrugMatrix

Set type: genes differentially expressed in rat or human cells and tissues after a compound
Resource: https://ntp.niehs.nih.gov/drugmatrix/

Up-regulated or higher (307):
Pmvk, Mpp1, Ephx2, Tmem53, Hp, Mrpl9, Tmem97, Rpl23, Timm13, Selenof, S100a16, Nfe2l2, Mcrip2, Psmb4, Tmem14c, Ndufv2, Pfdn5, Dusp11, Tyrobp, Rexo2, Nfib, Asgr1, Khk, Inmt, Clec4f,
Rps20, Dnpep, Rfc1, Timm10, Tpd52l2, Hspa8, Bsg, Cisd3, Sult1e1, Clic2, Depp1, C5h1orf50, Glyatl2, Hspa5, Ldhd, Pigr, Itih4, Glod5, Zfp36l1, Dnajc3, Dhrs11, Pet100, Rpsa, Akr7a3, Atp5mf,
Thap3, Atp5f1d, Nae1, Rps10, Abat, Alb, Apoe, Gchfr, Ntmt1, Selenbp1, Tfam, Clk4, Stard10, Gstt1, Akr1c14, Aamdc, Mrps23, Crat, Os9, Dus1l, Rpl32, Hebp1, Ankrd46, Use1, RGD1565157,
Nme2, Rps6, Trappc5, Hikeshi, Cyp7a1, Sar1b, Timm8a1, Mif, Cyp3a23-3a1, C2, Osgin1, Pmpca, Mrpl28, Btg2, Nr1h3, Hexa, Pxmp4, Exosc5, Cyp3a18, Gnmt, Hspb8, Txndc15, Rpl10a, Tbca, Pop5,
Acaa2, Sult1a1, Slc39a4, Map2k5, Dnajc15, Mrps16, Rps17, Pbld1, Mrpl16, Eef2, Txndc12, Tmem256, C1qa, Cd74, Psmc2, Cxcl12, Smcp, Mbl1, Ctsf, Bola1, Rps5, Adh4, Mpnd, Itpa, Ndufb8,
Serpina3c, Lsm5, Slc22a1, Fbxw5, Hsd3b7, Pfdn1, Clns1a, Serpina10, Fcgrt, Rps19, Tmem150a, Naxd, C18h18orf32, Rpl12, Hrg, Prdx4, Tmem208, Acads, Hsd17b10, Arpin, Tgoln2, Mvd, Akr1a1, Gsta2, Echdc2,
Sdc2, Exosc4, Rbks, Fcna, Ugt2b15, Sertad1, G6pc1, Gpat4, Mrpl15, Dcxr, Rpl39, Lamtor2, Uqcrc2, Ttc13, Ftcd, Ahcy, Sdf2l1, Lman1, Hemk1, F10, HSD3B, Cops6, Mgmt, Adra2b, Emc10,
Selenoh, Coq5, Immt, Tsku, Cyp4f6, Rpl35a, Msrb1, Ssx2ip, Phlda3, Park7, Tarbp2, Pacc1, Pgls, Tmem223, Masp2, Trappc6a, Nubp1, Mvk, Retsat, Pecr, Prodh2, Ldhal1, Atp5mc3, Nr0b2, Nomo1,
Commd6, Cox7b, Uqcc2, Pcyt2, Itih3, Rpl29, Csad, Ppie, Reep6, Gngt2, Atp5mc1, Rbp1, Prelid1, C9, Tob2, Abcb6, Ldha, Psme1, Rab17, Gmppa, Ip6k1, Tfrc, Snrnp27, C1qc, Cops2,
Tacr1, Hadhb, Mrps7, Nedd8, Pitpnb, Gadd45gip1, Erlin1, RGD1561181, Uqcrh, Fahd2a, LOC120101643, Med21, Churc1, Cuta, Memo1, Mterf4, Btf3, Macrod1, Cope, Slc25a25, Tagln2, Glrx3, Grpel1, Comt, Mpst,
Ltap1, Mfsd2a, Smad5, Rbis, Cyp2a2, Cyp2c6, Pdcd2, Psenen, Fetub, Naxe, Ninj1, Timm10b, Apoa2, Isoc2b, Decr1, Ephx1, Adora3, Plbd2, Gda, Tmem205, Yipf1, Rack1, Arl6ip5, Urod, Tmem147,
Serpina11, Spp2, Mxd4, Cfap20, Ndufs7, Agt, Isca2, Isca1, Tmem176a, Stac3, Rab11a, Psmd4, Sat2, Tmt1a, Pdcd6ip, Mecr, Cmbl, Pemt, Acp2, Mdh2, Rps15, Fbxo9, Mrps33, Psmb7, Haao,
Dgcr6, Acadvl, Cyp1a2, Babam2, Nlgn2, Tst, Tgm2

Down-regulated or lower (293):
Ppa1, Nrep, Pdia3, Wbp2, Prlr, Hibadh, Sigmar1, Kat2b, Srd5a1, Tln2, Psma2, Ece1, Pah, Plg, Nsdhl, Acadm, Snx3, Fabp1, Plaat3, Bzw1, Papss2, Pcbp1, RGD1309362, Uso1, Pnp,
Dio1, Rpl6, Tram1, Ugp2, Cp, Acaa1b, Insig2, Rps11, Pgap6, Fth1, Cops9, Gucy1b2, Acsl4, F5, Gk, Apcs, Slc2a2, Rheb, Hmgcs1, Hnrnpk, Rpl18, Gadd45a, Tars1, Pgam1, Dnase1l3,
Atp5po, Tmed2, Ebp, Apoa1, Hsbp1, Mrps5, Fmo5, Inpp5b, Ppp2r1b, Echs1, Apoc1, Atp5pb, Tat, Ttn, Ccz1, Upb1, Fgb, Emc3, Slc19a2, Lrp1, Sec11a, Dpys, Hnrnpm, Dab2ip, Atp5f1a,
Trpm7, Sparc, Jade1, Tpt1, Cpt1a, Hspe1, Cyp51, Ccdc47, Rnls, Rnf5, Hmga2, Bkgd, Tsc22d1, Gckr, Nedd4, C3, Cpb2, Rpl10, Gc, Mgat3, Pnrc2, Tnfrsf9, Manf, Cdv3l1, Mtch2,
Amfr, Slc37a4, LOC120102456, Pxmp2, Slc39a8, Arf4, Adtrp, Cyp2c11, Fmo1, Pklr, Aadat, Usp38, Il33, Zfand6, Anapc11, Mrpl32, Prph, Asic3, C1qbp, Dhtkd1, Acly, Vegfa, RT1-Da, Rmnd5a, Sod1,
Abcc2, Npm1, Orm1, Cdc42, Spcs3, Ndufb11, Psmb3, Kynu, Lsr, Scp2, Glul, Otc, Ppif, Timm23, Ca3, Aldh6a1, Rad23b, Rarres2, Nipsnap3a, Serp1, Calm2, C1s, Cd1d1, Nit1, Ang,
Rhot1, Pgrmc1, Acox1, Hacl1, Snw1, Mgst1, Dynlt3, Lamp2, Gnb1, Mal2, Uox, Eif5, Psma1, Kdelr2, Aox1, Hal, Tmem126a, Cycs, Selenop, Napa, Sephs2, Bcap31, Vps51, Hmgn1, Furin,
Stt3b, Ctsc, Fbp1, Hadh, Carhsp1, Rbm39, Bri3, Mat1a, Adi1, Rps8, Mrfap1, Dgat2, Nrbp2, Tm4sf4, Tor1a, Rnase4, Avpr1a, Cd302, Sumo3, Rcl1, P4hb, Gbe1, Hprt1, Bckdhb, Psmg1,
Mtarc2, Dmgdh, Cept1, Cpeb4, Fh, Rrp7a, Serpind1, Fasn, Tmpo, Sc5d, Adhfe1, Aldh3a2, Prdx1, Pon1, LOC685548, Atp5f1c, Hrob, Nme1, Urah, Dennd5a, Larp4b, Cisd1, Smim14, Prodh1, RGD1565889,
Cpq, Acsl1, Adss2, Phb2, Ak2, Kcna2, Pon2, Slc27a2, Clp1, Prkd3, Pabir1, Cyp2c22, Fads1, C1h19orf12, Gdi2, Cyb5a, Hsd17b2, Tspan12, Pex5, Dpyd, Sert1, Eif3h, Sptbn1, Canx, Perp,
Pttg1ip, Minpp1, Gne, Vps29, Psma5, Serpina3n, Osbpl9, Srsf5, Serping1, Sult2a1, Slc40a1, Pck1, Ube2f, Cdo1, Eci3, Adh1c, Shmt2, Cfi, Txnip, Mtarc1, Vtn, Rps3a, Psma4, Marchf6, Ugdh,
C4bpb, Optn, Vdac2, Lcat, Chmp5, Nudt7, Tmed9, Hao2, Mpc1, Rida, Slc25a3, Slc10a1, Fabp7, Acox2, Cdh1, Cyp2e1, Rraga, Id3
